BRD-K40175214_torin-1_BT20_24_h_1.11_um
Homo sapiens, Harmonizome dataset LINCS L1000 CMAP Signatures of Differentially Expressed Genes for Small Molecules

Set type: small molecule perturbation
Association: gene-small molecule associations by differential expression of gene following small molecule perturbation
Measurement: gene expression by L1000 assay

Increased expression (143):
- 1060P11.3
- ABCA1 (ATP binding cassette subfamily A member 1)
- ABHD4 (abhydrolase domain containing 4, N-acyl phospholipase B)
- ANK3 (ankyrin 3)
- ANKRD10 (ankyrin repeat domain 10)
- ANKRD36B (ankyrin repeat domain 36B)
- AZGP1 (alpha-2-glycoprotein 1, zinc-binding)
- BACE2 (beta-secretase 2)
- BAZ2B (bromodomain adjacent to zinc finger domain 2B)
- BDKRB2 (bradykinin receptor B2)
- BTG1 (BTG anti-proliferation factor 1)
- C1RL (complement C1r subcomponent like)
- C2CD2 (C2 calcium dependent domain containing 2)
- CALCOCO1 (calcium binding and coiled-coil domain 1)
- CAST (calpastatin)
- CBLB (Cbl proto-oncogene B)
- CCDC28A (coiled-coil domain containing 28A)
- CCN2 (cellular communication network factor 2)
- CCNG2 (cyclin G2)
- CD55 (CD55 molecule (Cromer blood group))
- CDK19 (cyclin dependent kinase 19)
- CDKN1B (cyclin dependent kinase inhibitor 1B)
- CDKN1C (cyclin dependent kinase inhibitor 1C)
- CLEC2B (C-type lectin domain family 2 member B)
- CP (ceruloplasmin)
- CPD (carboxypeptidase D)
- CREBL2 (cAMP responsive element binding protein like 2)
- CST1 (cystatin SN)
- CTSA (cathepsin A)
- CTSB (cathepsin B)
- CYTH1 (cytohesin 1)
- DEPP1 (DEPP autophagy regulator 1)
- DHRS3 (dehydrogenase/reductase 3)
- DNAJB2 (DnaJ heat shock protein family (Hsp40) member B2)
- DST (dystonin)
- EFNA1 (ephrin A1)
- EGFR (epidermal growth factor receptor)
- EIF4B (eukaryotic translation initiation factor 4B)
- ELF3 (E74 like ETS transcription factor 3)
- ERBB3 (erb-b2 receptor tyrosine kinase 3)
- ERBB4 (erb-b2 receptor tyrosine kinase 4)
- FCGBP (Fc gamma binding protein)
- FOXN3 (forkhead box N3)
- FOXO4 (forkhead box O4)
- GABARAPL1 (GABA type A receptor associated protein like 1)
- GADD45B (growth arrest and DNA damage inducible beta)
- GBP2 (guanylate binding protein 2)
- GDPD5 (glycerophosphodiester phosphodiesterase domain containing 5)
- GLUL (glutamate-ammonia ligase)
- GPR137B (G protein-coupled receptor 137B)
- GRAMD1C (GRAM domain containing 1C)
- GULP1 (GULP PTB domain containing engulfment adaptor 1)
- H2AC6 (H2A clustered histone 6)
- H2BC5 (H2B clustered histone 5)
- HBP1 (HMG-box transcription factor 1)
- HECA (HECA ribonucleoprotein granule regulator)
- HMOX1 (heme oxygenase 1)
- HOOK2 (hook microtubule tethering protein 2)
- HSD17B11 (hydroxysteroid 17-beta dehydrogenase 11)
- IDS (iduronate 2-sulfatase)
- IFITM1 (interferon induced transmembrane protein 1)
- IGBP1 (immunoglobulin binding protein 1)
- INPP4B (inositol polyphosphate-4-phosphatase type II B)
- INSR (insulin receptor)
- IRS2 (insulin receptor substrate 2)
- KLF9 (KLF transcription factor 9)
- KLHDC2 (kelch domain containing 2)
- KLHL21 (kelch like family member 21)
- KLHL24 (kelch like family member 24)
- LAMP2 (lysosome associated membrane protein 2)
- LGALS8 (galectin 8)
- LMBRD1 (LMBR1 domain containing 1)
- LRP10 (LDL receptor related protein 10)
- LXN (latexin)
- LY75 (lymphocyte antigen 75)
- MACF1 (microtubule actin crosslinking factor 1)
- MAFF (MAF bZIP transcription factor F)
- MARCHF6 (membrane associated ring-CH-type finger 6)
- MEIS1 (Meis homeobox 1)
- MT1E (metallothionein 1E)
- MT1F (metallothionein 1F)
- MT1G (metallothionein 1G)
- MT1H (metallothionein 1H)
- MT1HL1 (metallothionein 1H like 1)
- MT1X (metallothionein 1X)
- MVP (major vault protein)
- MXI1 (MAX interactor 1, dimerization protein)
- MYLIP (myosin regulatory light chain interacting protein)
- MYO6 (myosin VI)
- N4BP2L1 (NEDD4 binding protein 2 like 1)
- NAV2 (neuron navigator 2)
- NBR1 (NBR1 autophagy cargo receptor)
- NEAT1 (nuclear paraspeckle assembly transcript 1)
- NEDD4L (NEDD4 like E3 ubiquitin protein ligase)
- NOP53 (NOP53 ribosome biogenesis factor)
- NPIPB3 (nuclear pore complex interacting protein family member B3)
- NUPR1 (nuclear protein 1, transcriptional regulator)
- PBX1 (PBX homeobox 1)
- PBXIP1 (PBX homeobox interacting protein 1)
- PDGFRA (platelet derived growth factor receptor alpha)
- PGGHG (protein-glucosylgalactosylhydroxylysine glucosidase)
- PIK3IP1 (phosphoinositide-3-kinase interacting protein 1)
- PLCB1 (phospholipase C beta 1)
- PLEKHA5 (pleckstrin homology domain containing A5)
- PRSS8 (serine protease 8)
- RAB17 (RAB17, member RAS oncogene family)
- RAB31 (RAB31, member RAS oncogene family)
- RALGDS (ral guanine nucleotide dissociation stimulator)
- RB1CC1 (RB1 inducible coiled-coil 1)
- RBM47 (RNA binding motif protein 47)
- RNF103 (ring finger protein 103)
- RNF144A (ring finger protein 144A)
- RPS4Y1 (ribosomal protein S4 Y-linked 1)
- RSRP1 (arginine and serine rich protein 1)
- RTN2 (reticulon 2)
- SAT1 (spermidine/spermine N1-acetyltransferase 1)
- SATB1 (SATB homeobox 1)
- SELENOP (selenoprotein P)
- SERINC3 (serine incorporator 3)
- SFRP4 (secreted frizzled related protein 4)
- SH3YL1 (SH3 and SYLF domain containing 1)
- SLC35E2B (solute carrier family 35 member E2B)
- SLC38A1 (solute carrier family 38 member 1)
- SNHG32 (small nucleolar RNA host gene 32)
- SORL1 (sortilin related receptor 1)
- SOS2 (SOS Ras/Rho guanine nucleotide exchange factor 2)
- SOX4 (SRY-box transcription factor 4)
- SPATA20 (spermatogenesis associated 20)
- SQSTM1 (sequestosome 1)
- ST6GAL1 (ST6 beta-galactoside alpha-2,6-sialyltransferase 1)
- STAT6 (signal transducer and activator of transcription 6)
- TCF7L2 (transcription factor 7 like 2)
- TFPI (tissue factor pathway inhibitor)
- TMEM59 (transmembrane protein 59)
- TNFSF10 (TNF superfamily member 10)
- TNS3 (tensin 3)
- TPP1 (tripeptidyl peptidase 1)
- TRAPPC6A (trafficking protein particle complex subunit 6A)
- TSC22D3 (TSC22 domain family member 3)
- VAT1 (vesicle amine transport 1)
- VPS13C (vacuolar protein sorting 13 homolog C)
- WDTC1 (WD and tetratricopeptide repeats 1)
- YPEL5 (yippee like 5)

Decreased expression (143):
PBK, MRPL12, HPRT1, CSE1L, ENO1, RANBP1, SPRR1A, TPSB2, PGK1, TUBG1, GINS2, EZH2, S100A6, SLPI, RRM1, AK4, SNRPD1, G0S2, TUBB6, ANP32E, CD36, S100A7, GSTM3, PRPS1, MICAL2,
PGM1, SPRR1B, CYCS, DTL, USP1, SNX10, ALOX15B, TLCD3A, FEN1, SRM, KRT6A, CALML3, PNP, TPSAB1, GAL, SERPINB5, CDK4, CDC45, HCAR3, POLD2, KLF4, TP53, NME1, RAN, JPT1,
MYBL2, GPI, LAGE3, LRRC59, KRT6B, PRKDC, RIOX2, PCCB, TUBB4B, CKS1B, ASF1B, HBEGF, PPIF, KRT14, SPRR3, DNAJC9, CAVIN1, TK1, VRK1, TMPO, NOLC1, TUBB2A, CTPS1, CENPU, MCM2,
MCM5, KRT17, MTCH2, MCM10, MCM3, PLBD1, SPINK5, PCNA, S100A8, CENPN, MCM4, ADGRG2, S100A9, BNIP3, CDC6, LSM4, TRIP13, KRT16, BAG2, RFC3, SKP2, TUBB3, HIGD1A, TPM1, FAH,
ACSL1, HSPA8, TMEM47, EXO1, PARP2, RFC2, MYBL1, RFC4, RAD51, COL5A1, ACAT2, EBP, GINS1, MCAM, GGCT, MCM6, ZWINT, PLOD2, PSMG1, MCM7, PPARG, PFN2, AK1, SFN, TCL1A,
CA2, S100A2, FABP5, TYMS, IL1RN, PAICS, SQLE, UAP1, TIPIN, FHL1, TRIB3, TUBB, FASN, MALL, RFC5, RRM2, VBP1, CDC25A
